CPC006 SKLU1 6H-ag14361-25.0
Homo sapiens, Enrichr library LINCS L1000 Chem Pert

Set type: genes differentially expressed after treatment with a drug or compound
Resource: https://clue.io/

Up-regulated or higher (93):
ZWILCH, SYNRG, FAM149B1, TCF3, EIF5A, EHMT1, TBC1D1, BRD3OS, LOX, CACNA1I, ID4, SLC1A4, ZWINT, RAD51C, CLDN7, CCL5, SGF29, L1CAM, ARHGAP33, PNLIPRP2, CMAS, CCND3, ITCH, CDK16, NR3C2,
PTPRC, PNMA2, NR0B1, ASCL1, CASP1, HUS1, DNAI2, NRP1, NR3C1, MAP3K3, LRRC14, MIS18A, NR2F6, ID2, PMS2P3, FAM234B, ALDH3A1, PAIP1, ITGA8, P2RY14, IGFBP1, HUNK, RNF39, DNPH1, TBX10,
ANKRD26, CFH, LILRA2, KRT34, CCDC15, ATP5F1D, ATP2B1, NOX4, WASHC3, SEC63, LDLRAP1, HEATR1, ST3GAL6, FAM153A, TMEM161A, HBB, IPO7, DPM2, NPAS1, PMPCA, HS6ST1, CLEC7A, SHTN1, KIF22, NRXN2,
ADCYAP1, CRAT, HOXB8, MBD3, KNOP1, NPAS2, TFEB, RTN3, FERMT2, APOA1, NR2E3, GATA1, ITGB3, NR0B2, IFNW1, LLPH, MRPL24, ADCK2

Down-regulated or lower (72):
- ABCC3 (ATP binding cassette subfamily C member 3)
- ACAT1 (acetyl-CoA acetyltransferase 1)
- ACOX3 (acyl-CoA oxidase 3, pristanoyl)
- ADAMTS2 (ADAM metallopeptidase with thrombospondin type 1 motif 2)
- AICDA (activation induced cytidine deaminase)
- ALMS1 (ALMS1 centrosome and basal body associated protein)
- ANXA11 (annexin A11)
- AP2B1 (adaptor related protein complex 2 subunit beta 1)
- APBB2 (amyloid beta precursor protein binding family B member 2)
- APRT (adenine phosphoribosyltransferase)
- ARL3 (ARF like GTPase 3)
- ASB1 (ankyrin repeat and SOCS box containing 1)
- ASIC2 (acid sensing ion channel subunit 2)
- ATP6V1D (ATPase H+ transporting V1 subunit D)
- B3GALT1 (beta-1,3-galactosyltransferase 1)
- BABAM2 (BRISC and BRCA1 A complex member 2)
- BAHD1 (bromo adjacent homology domain containing 1)
- BCAR3 (BCAR3 adaptor protein, NSP family member)
- BCAT2 (branched chain amino acid transaminase 2)
- BNC2 (basonuclin zinc finger protein 2)
- BSPRY (B-box and SPRY domain containing)
- BTN2A1 (butyrophilin subfamily 2 member A1)
- CAPN1 (calpain 1)
- CASP10 (caspase 10)
- CASP6 (caspase 6)
- CD86 (CD86 molecule)
- CDC16 (cell division cycle 16)
- CDC42EP1 (CDC42 effector protein 1)
- CDV3 (CDV3 homolog)
- CEP85 (centrosomal protein 85)
- CHST2 (carbohydrate sulfotransferase 2)
- CRB1 (crumbs cell polarity complex component 1)
- CYP17A1 (cytochrome P450 family 17 subfamily A member 1)
- CYP3A43 (cytochrome P450 family 3 subfamily A member 43)
- DDX19A (DEAD-box helicase 19A)
- DHX38 (DEAH-box helicase 38)
- DIAPH1 (diaphanous related formin 1)
- DNAAF2 (dynein axonemal assembly factor 2)
- ELAVL1 (ELAV like RNA binding protein 1)
- EML3 (EMAP like 3)
- EPRS1 (glutamyl-prolyl-tRNA synthetase 1)
- ETFB (electron transfer flavoprotein subunit beta)
- FAM149A (family with sequence similarity 149 member A)
- FPGS (folylpolyglutamate synthase)
- GABRA4 (gamma-aminobutyric acid type A receptor subunit alpha4)
- GATA3 (GATA binding protein 3)
- GATA4 (GATA binding protein 4)
- GBE1 (1,4-alpha-glucan branching enzyme 1)
- GGTLC1 (gamma-glutamyltransferase light chain 1)
- GZMH (granzyme H)
- HK1 (hexokinase 1)
- HSPH1 (heat shock protein family H (Hsp110) member 1)
- IGF2R (insulin like growth factor 2 receptor)
- KDSR (3-ketodihydrosphingosine reductase)
- LARP4 (La ribonucleoprotein 4)
- LYRM1 (LYR motif containing 1)
- MAMLD1 (mastermind like domain containing 1)
- MBOAT7 (membrane bound acylglycerophosphatidylinositol O-acyltransferase MBOAT7)
- MELK (maternal embryonic leucine zipper kinase)
- MIF (macrophage migration inhibitory factor)
- NOSIP (nitric oxide synthase interacting protein)
- POLD4 (DNA polymerase delta 4, accessory subunit)
- PPARG (peroxisome proliferator activated receptor gamma)
- PPP1R17 (protein phosphatase 1 regulatory subunit 17)
- RAB21 (RAB21, member RAS oncogene family)
- RAI14 (retinoic acid induced 14)
- SCP2 (sterol carrier protein 2)
- STK25 (serine/threonine kinase 25)
- TP53BP1 (tumor protein p53 binding protein 1)
- WASF3 (WASP family member 3)
- ZNF83 (zinc finger protein 83)
- ZNF862 (zinc finger protein 862)
